# ETC-206_BT-474

Organism: Homo sapiens
Source: Harmonizome dataset Tahoe Therapeutics Tahoe 100M Perturbation Atlas
Set type: drug perturbation
Association: gene-drug perturbation associations by differential expression of gene following drug perturbation
Measurement: gene expression by RNA-seq

ETC-206 perturbation in BT-474 cell line (Tahoe Therapeutics)

Increased expression (100):
- HSP90AA1 (heat shock protein 90 alpha family class A member 1)
- HSP90AB1 (heat shock protein 90 alpha family class B member 1)
- FBXL20 (F-box and leucine rich repeat protein 20)
- CLTC (clathrin heavy chain)
- ACTG1 (actin gamma 1)
- RPL19 (ribosomal protein L19)
- STAT1 (signal transducer and activator of transcription 1)
- NCOA3 (nuclear receptor coactivator 3)
- INTS6 (integrator complex subunit 6)
- CDK12 (cyclin dependent kinase 12)
- ITCH (itchy E3 ubiquitin protein ligase)
- ENO1 (enolase 1)
- PARP14 (poly(ADP-ribose) polymerase family member 14)
- VMP1 (vacuole membrane protein 1)
- CEP250 (centrosomal protein 250)
- MCL1 (MCL1 apoptosis regulator, BCL2 family member)
- DSPP (dentin sialophosphoprotein)
- ZSWIM6 (zinc finger SWIM-type containing 6)
- SP100 (SP100 nuclear body protein)
- YAP1 (Yes1 associated transcriptional regulator)
- TIPARP (TCDD inducible poly(ADP-ribose) polymerase)
- TBC1D8 (TBC1 domain family member 8)
- LOC102724023 (glutamine amidotransferase class 1 domain containing 3B)
- SET (SET nuclear proto-oncogene)
- EIF2AK2 (eukaryotic translation initiation factor 2 alpha kinase 2)
- HSPD1 (heat shock protein family D (Hsp60) member 1)
- HSPA8 (heat shock protein family A (Hsp70) member 8)
- PDLIM5 (PDZ and LIM domain 5)
- PRRC2C (proline rich coiled-coil 2C)
- RPL23 (ribosomal protein L23)
- ANKRD12 (ankyrin repeat domain 12)
- MYH9 (myosin heavy chain 9)
- RAD51B (RAD51 paralog B)
- LRRFIP1 (LRR binding FLII interacting protein 1)
- ARIH1 (ariadne RBR E3 ubiquitin protein ligase 1)
- ADAR (adenosine deaminase RNA specific)
- HNRNPC (heterogeneous nuclear ribonucleoprotein C)
- RCOR1 (REST corepressor 1)
- USO1 (USO1 vesicle transport factor)
- VCP (valosin containing protein)
- AGAP1 (ArfGAP with GTPase domain, ankyrin repeat and PH domain 1)
- LPP (LIM domain containing preferred translocation partner in lipoma)
- HNRNPU (heterogeneous nuclear ribonucleoprotein U)
- SRCIN1 (SRC kinase signaling inhibitor 1)
- LDHA (lactate dehydrogenase A)
- PRRC2B (proline rich coiled-coil 2B)
- CEMIP (cell migration inducing hyaluronidase 1)
- POTEF (POTE ankyrin domain family member F)
- LUC7L3 (LUC7 like 3 pre-mRNA splicing factor)
- NRIP1 (nuclear receptor interacting protein 1)
- FNDC3A (fibronectin type III domain containing 3A)
- LIMCH1 (LIM and calponin homology domains 1)
- SAMD12 (sterile alpha motif domain containing 12)
- APLP2 (amyloid beta precursor like protein 2)
- ANKRD17 (ankyrin repeat domain 17)
- NPM1 (nucleophosmin 1)
- SRRM2 (serine/arginine repetitive matrix 2)
- BZW1 (basic leucine zipper and W2 domains 1)
- IFI6 (interferon alpha inducible protein 6)
- PPP6R3 (protein phosphatase 6 regulatory subunit 3)
- MED13 (mediator complex subunit 13)
- GOLGB1 (golgin B1)
- DTNA (dystrobrevin alpha)
- VCL (vinculin)
- BBX (BBX high mobility group box domain containing)
- SLFN5 (schlafen family member 5)
- MYL6 (myosin light chain 6)
- HNRNPA2B1 (heterogeneous nuclear ribonucleoprotein A2/B1)
- CTNNA1 (catenin alpha 1)
- ATP8B1 (ATPase phospholipid transporting 8B1)
- DIAPH1 (diaphanous related formin 1)
- CBFA2T2 (CBFA2/RUNX1 partner transcriptional co-repressor 2)
- APP (amyloid beta precursor protein)
- RBM47 (RNA binding motif protein 47)
- SYNE2 (spectrin repeat containing nuclear envelope protein 2)
- PITPNC1 (phosphatidylinositol transfer protein cytoplasmic 1)
- ADARB1 (adenosine deaminase RNA specific B1)
- ENAH (ENAH actin regulator)
- BAZ1A (bromodomain adjacent to zinc finger domain 1A)
- DYNC1H1 (dynein cytoplasmic 1 heavy chain 1)
- HUWE1 (HECT, UBA and WWE domain containing E3 ubiquitin protein ligase 1)
- SLC22A23 (solute carrier family 22 member 23)
- HOMER1 (homer scaffold protein 1)
- ATXN1 (ataxin 1)
- STAU1 (staufen double-stranded RNA binding protein 1)
- VAPB (VAMP associated protein B and C)
- GIGYF2 (GRB10 interacting GYF protein 2)
- DDX60 (DExD/H-box helicase 60)
- UBR5 (ubiquitin protein ligase E3 component n-recognin 5)
- MED13L (mediator complex subunit 13L)
- IFIH1 (interferon induced with helicase C domain 1)
- CUL3 (cullin 3)
- APPBP2 (amyloid beta precursor protein binding protein 2)
- DNAJC5 (DnaJ heat shock protein family (Hsp40) member C5)
- NIPBL (NIPBL cohesin loading factor)
- ZNFX1 (zinc finger NFX1-type containing 1)
- KMT2C (lysine methyltransferase 2C)
- SERINC3 (serine incorporator 3)
- N4BP2L2 (NEDD4 binding protein 2 like 2)
- KTN1 (kinectin 1)

Decreased expression (100):
HMGCS1, CCND1, IGFBP5, OSMR, NAMPT, HSPA5, ACACA, PHLDB2, ASPH, THSD4, SCD, RPL35A, TRPS1, NTN4, CD55, PTMA, NFKBIA, FTH1, RPS6, GRB7, NCAM2, FASN, NCOA7, HIF1A, PPDPF,
KAZN, TMSB10, SERPINB3, RPS24, INPP4B, FADS2, MDM2, S100A14, ELOVL5, TP53INP2, S100A9, ERO1A, TMEM123, RNF19A, ERBB2, NT5C2, SERPINB4, CXCL8, MSMO1, FNDC3B, IER3, GSE1, NFKBIZ, ARL6IP1, HS6ST3,
GAPDH, RPS29, CALM2, S100A8, EGR1, CYP1B1, ITFG1, TMC5, GPCPD1, KLF6, ERBB4, NRCAM, LGALS12, RARRES1, LRP1B, TMEM165, EHMT1, YWHAB, ICAM1, AGR2, PRR11, RPLP1, TPT1, ANKRD30A, TMEM45B,
RAB1B, ARHGAP32, TSPAN13, TMEM41B, SLC7A2, NUCKS1, CNRIP1, CTNND2, WSB1, SEMA3C, SPTSSB, EEIG1, TAPBP, WWC1, LMAN1, LOC112694756, WWOX, MDK, ZFAND3, GDPD1, TUBB, FDFT1, SKA2, HMGB1, CHCHD2
